# CPC008 VCAP 6H-ncgc00182388-01-10.0

Organism: Homo sapiens
Source: Enrichr library LINCS L1000 Chem Pert
Set type: genes differentially expressed after treatment with a drug or compound
Resource: https://clue.io/

Up-regulated or higher (39):
- TMEM258 (transmembrane protein 258)
- TADA3 (transcriptional adaptor 3)
- AMZ2 (archaelysin family metallopeptidase 2)
- METTL4 (methyltransferase 4, N6-adenosine)
- CD81 (CD81 molecule)
- APBB2 (amyloid beta precursor protein binding family B member 2)
- ANKRD12 (ankyrin repeat domain 12)
- CLN3 (CLN3 lysosomal/endosomal transmembrane protein, battenin)
- CDHR1 (cadherin related family member 1)
- DICER1 (dicer 1, ribonuclease III)
- BNC2 (basonuclin zinc finger protein 2)
- GFPT1 (glutamine--fructose-6-phosphate transaminase 1)
- HSPH1 (heat shock protein family H (Hsp110) member 1)
- CRY2 (cryptochrome circadian regulator 2)
- EPB41L2 (erythrocyte membrane protein band 4.1 like 2)
- APOE (apolipoprotein E)
- CASKIN2 (CASK interacting protein 2)
- MYLK (myosin light chain kinase)
- DTL (denticleless E3 ubiquitin protein ligase adapter)
- UTP25 (UTP25 small subunit processome component)
- AMT (aminomethyltransferase)
- CSN3 (casein kappa)
- G3BP2 (G3BP stress granule assembly factor 2)
- ALDH18A1 (aldehyde dehydrogenase 18 family member A1)
- JPT2 (Jupiter microtubule associated homolog 2)
- LYRM1 (LYR motif containing 1)
- PTK2B (protein tyrosine kinase 2 beta)
- SYNGR3 (synaptogyrin 3)
- B3GALT1 (beta-1,3-galactosyltransferase 1)
- ALDOB (aldolase, fructose-bisphosphate B)
- LOXL1 (lysyl oxidase like 1)
- SLC35F6 (solute carrier family 35 member F6)
- RPAP1 (RNA polymerase II associated protein 1)
- ZNF586 (zinc finger protein 586)
- ANK1 (ankyrin 1)
- EP300 (EP300 lysine acetyltransferase)
- EHD1 (EH domain containing 1)
- ATXN7L1 (ataxin 7 like 1)
- INVS (inversin)

Down-regulated or lower (19):
- AFF1 (ALF transcription elongation factor 1)
- ALG8 (ALG8 alpha-1,3-glucosyltransferase)
- APMAP (adipocyte plasma membrane associated protein)
- ASPN (asporin)
- CCDC30 (coiled-coil domain containing 30)
- CCDC91 (coiled-coil domain containing 91)
- CNOT3 (CCR4-NOT transcription complex subunit 3)
- CNOT8 (CCR4-NOT transcription complex subunit 8)
- CREB1 (cAMP responsive element binding protein 1)
- EIF1AX (eukaryotic translation initiation factor 1A X-linked)
- IFI44L (interferon induced protein 44 like)
- KNG1 (kininogen 1)
- MRPL24 (mitochondrial ribosomal protein L24)
- NPAS1 (neuronal PAS domain protein 1)
- PRPF18 (pre-mRNA processing factor 18)
- SASH3 (SAM and SH3 domain containing 3)
- TAX1BP1 (Tax1 binding protein 1)
- TEF (TEF transcription factor, PAR bZIP family member)
- ZNF10 (zinc finger protein 10)
